# LJP009 HA1E 24H-RAF 265-3.33

Organism: Homo sapiens
Source: Enrichr library LINCS L1000 Chem Pert
Set type: genes differentially expressed after treatment with a drug or compound
Resource: https://clue.io/

Up-regulated or higher (31):
GCH1, DMAC2L, SLC3A2, MTHFD2, THBS1, SYNE3, COL11A1, CHL1, CYP4B1, PHGDH, SLC7A11, LRRC15, SULF1, ADGRG6, ANOS1, NNMT, HMOX1, DKK1, SERPINB9, CHIC2, BTG3, IGKV4-1, NR4A2, SRC, DAPK1,
ASNS, LBH, TFAP2A, TXNRD1, PSAT1, H1-0

Down-regulated or lower (48):
- ABAT (4-aminobutyrate aminotransferase)
- ABL1 (ABL proto-oncogene 1, non-receptor tyrosine kinase)
- AKAP12 (A-kinase anchoring protein 12)
- ALB (albumin)
- AZGP1 (alpha-2-glycoprotein 1, zinc-binding)
- BNIP3 (BCL2 interacting protein 3)
- CAPN6 (calpain 6)
- CAV1 (caveolin 1)
- CCL19 (C-C motif chemokine ligand 19)
- CCND2 (cyclin D2)
- CLEC2B (C-type lectin domain family 2 member B)
- COL6A2 (collagen type VI alpha 2 chain)
- CXCL12 (C-X-C motif chemokine ligand 12)
- CXCL8 (C-X-C motif chemokine ligand 8)
- DRC9 (dynein regulatory complex subunit 9)
- EFNB2 (ephrin B2)
- ENC1 (ectodermal-neural cortex 1)
- FAM162A (family with sequence similarity 162 member A)
- FXYD6 (FXYD domain containing ion transport regulator 6)
- HK2 (hexokinase 2)
- HLA-DPA1 (major histocompatibility complex, class II, DP alpha 1)
- HLA-DRA (major histocompatibility complex, class II, DR alpha)
- IGFBP5 (insulin like growth factor binding protein 5)
- IL17RB (interleukin 17 receptor B)
- LGALS4 (galectin 4)
- LOXL1 (lysyl oxidase like 1)
- LYZ (lysozyme)
- MGP (matrix Gla protein)
- OLFM4 (olfactomedin 4)
- P4HA2 (prolyl 4-hydroxylase subunit alpha 2)
- PALLD (palladin, cytoskeletal associated protein)
- PAN2 (poly(A) specific ribonuclease subunit PAN2)
- PITPNC1 (phosphatidylinositol transfer protein cytoplasmic 1)
- PLOD1 (procollagen-lysine,2-oxoglutarate 5-dioxygenase 1)
- PROM1 (prominin 1)
- ROBO1 (roundabout guidance receptor 1)
- SERPINA3 (serpin family A member 3)
- SFRP1 (secreted frizzled related protein 1)
- SMYD2 (SET and MYND domain containing 2)
- SOX4 (SRY-box transcription factor 4)
- SPAG4 (sperm associated antigen 4)
- SPARCL1 (SPARC like 1)
- TFF1 (trefoil factor 1)
- TMEM176A (transmembrane protein 176A)
- TMEM176B (transmembrane protein 176B)
- TMEM45A (transmembrane protein 45A)
- TMT1A (thiol methyltransferase 1A)
- UGT2B28 (UDP glucuronosyltransferase family 2 member B28)
